Organism: Homo sapiens
Source: Harmonizome dataset NIBR DRUG-seq U2OS MoA Box Gene Expression Profiles
Set type: drug perturbation
Association: gene-drug perturbation associations by differential expression of gene following drug perturbation
Measurement: gene expression by RNA-seq

Increased expression (15):
- FBXW5 (F-box and WD repeat domain containing 5)
- COX7C (cytochrome c oxidase subunit 7C)
- RPS2 (ribosomal protein S2)
- LGALS1 (galectin 1)
- ELOB (elongin B)
- RPS28 (ribosomal protein S28)
- RPS18 (ribosomal protein S18)
- C12orf57 (chromosome 12 open reading frame 57)
- CDC20 (cell division cycle 20)
- KRT18 (keratin 18)
- NONO (non-POU domain containing octamer binding)
- RPP21 (ribonuclease P subunit p21)
- ROMO1 (reactive oxygen species modulator 1)
- RPS15 (ribosomal protein S15)
- ABHD14B (abhydrolase domain containing 14B)

Decreased expression (8):
- SNX9 (sorting nexin 9)
- TUBGCP6 (tubulin gamma complex component 6)
- PFKFB4 (6-phosphofructo-2-kinase/fructose-2,6-biphosphatase 4)
- SEZ6L2 (seizure related 6 homolog like 2)
- WNT5B (Wnt family member 5B)
- LUC7L2 (LUC7 like 2, pre-mRNA splicing factor)
- XPO1 (exportin 1)
- LIX1L (limb and CNS expressed 1 like)

Gene list: CA-72-UL91_1uM
Dose=1uM, Z-Asp-CH2-DCB, Caspase 1 (IL-1beta Converting Enzyme) Inhibitors targeting CASP1 (Novartis, 9911778)
Link: https://pubchem.ncbi.nlm.nih.gov/compound/9911778
